Gene list: K562 FULVESTRANT 100NM 24H
Species: Homo sapiens
Database: Enrichr library Sciplex Drug Perturbation Signatures 2025
Set type: genes differentially expressed after treatment with a drug or compound
Resource: https://jaspar.elixir.no/

Up-regulated or higher (499):
CSNK1D, ZNF124, PPP2R5A, LMNA, RAB6A, PHGDH, MAP4K4, NDUFA1, AK1, PRPF6, MIGA1, SWI5, TUBB6, MINDY3, B3GALNT2, ASXL2, NFIA, TRRAP, HECTD1, FN1, KLHL22, ZFAND6, SPATS2L, WASF2, HMGCS1,
RPL5, RREB1, SPTBN1, GGT7, H2BC15, AUH, CARS1, LATS1, ATXN2, PARPBP, LDAH, PKIB, BABAM2, DENND4A, MECP2, CFH, XIAP, GGNBP2, BSG, LRCH3, CASS4, TMEM165, RAB10, LOC112694756, ACAP2,
GNPDA1, TRNAU1AP, BLMH, TCF7L2, MORF4L1, TAB2, TRIP11, WDR70, MAN2A1, LARS2, MPZ, SCLT1, MAP4K5, SLC9D1, WNT5B, LMAN1, DHCR7, CARD11, POGZ, GRB2, DLG1, HBA2, PPP4R1, BCAS3, PMM2,
KLHL23, AGPS, CPEB4, LTBP4, ELP4, IGF2BP3, CNOT1, RNF213, CD58, HSPG2, NUP153, PIP5K1A, TRIM5, GNB1, CA8, POLR2A, ERCC1, PCMT1, ACER3, TAC4, PSMD8, SPIDR, EGLN3, LAPTM4B, S100PBP,
YIPF4, RSBN1L, PDIA3, ABCC1, SF3B3, PDE4D, ARHGEF2, OSBPL8, CCND3, SNX25, BLZF1, PPP1R10, YES1, CLYBL, KIFBP, CTNNAL1, NT5C2, CCDC32, DMD, ATAD5, DIP2B, MYO1F, GOLGB1, ANTXR2, BTBD9,
FER, EHBP1, ATP11B, USP34, SKIC3, ZNF611, SLC44A5, DNAJC1, RLF, EIF3B, VPS41, NLK, BLVRB, SEC31A, MFSD11, IMMP2L, HIF1A, COA1, CALU, TCF20, AHCYL2, POM121, STYXL1, XPO5, ZC3HAV1,
MSN, UTRN, PUS7, TOR1AIP1, VAPA, AP2A1, NFXL1, FBXO34, DIAPH3, GOLGA3, PIK3CA, ANKRD12, FLVCR1, BAZ1B, SPRED2, UBAP1, UBE2K, NDUFS8, FCHSD2, NBEAL1, LEMD3, PHF19, RNF24, XPR1, NCOA7,
PTPN4, TMEM181, DOCK9, KEAP1, ARHGAP5, CDC42BPA, CDKL1, TMEM94, RAI14, ARHGAP35, PPP4R3B, UBE2H, VPS53, HOOK3, UBE3C, INTS10, MECOM, TTLL10, CEBPZ, KRT18, NNT, CEP128, LRRC69, SNRPA, ATP13A2,
RAB1A, CDK19, NBAS, SERPINA2, UBN2, CNOT2, ACVR1, PTPRB, ADGRB3, MAP4, ITPR1, ABCC4, RSRP1, CHD6, UBXN4, CLIP1, SENP2, STAU2, MSMO1, PAN3, ERC2, PIP5K1B, DENND1A, NUDT3, FANCC,
PRKCSH, EXD3, WASHC4, METTL23, SLC33A1, NOC2L, EGF, NR1H2, ADGRL1, DEPDC5, GALK2, TALDO1, GNAQ, TMEM263, GBE1, TMEM164, PPP2R5C, LDB2, COMMD1, SELENOI, TRPC1, KIAA0232, DFFA, ZDHHC14, ANXA2,
LIN54, TENT4A, SPAG9, QPRT, UBE2D2, TFR2, VPS13B, H4C8, ZC3H13, GRB10, DYRK1A, FASN, CLCN7, MPG, SAMD4A, VASP, NRDC, RICTOR, RAD9A, SPPL2A, NUMB, LRRC23, RPL35, MYLIP, SLC25A37,
BIRC6, KIF2A, NARS2, PCSK6, ESYT2, LRRFIP2, MORC3, SBNO1, ARL15, NR2C2, CLASP1, MYO18B, NCAPG2, ADAMTS14, IPO9, ZSWIM6, BRD4, CMC4, GSPT1, DDIT3, ZBTB43, C2CD3, LPIN1, PCNT, DEK,
FDPS, ACTG1, HBP1, MYO9B, GSE1, GARRE1, BACH2, RHAG, IGF2BP1, GLG1, CRADD, MAP4K3, SPACA6, PPM1H, ARIH1, LTBP1, ANKRD13C, GRIN2D, UBE4B, LONP2, NCAM2, MXD1, RHOBTB3, ANKRD17, FBXL13,
PRR11, POLDIP3, ZFC3H1, GTF2IRD1, NGLY1, KDM5C, NDUFV3, MARK3, PARD3B, TKT, EPB41, MAPK14, SASS6, XRN1, ACSM3, CREBRF, PCCB, ARG2, PIK3CB, VIRMA, CCNB2, UBE2E1, RORA, NCK2, ACTR2,
PRKD2, ENOSF1, SH2B3, INVS, PKM, ZZZ3, FASTKD4, STEAP1B, SLC39A11, IFRD1, RPS24, SEC23A, MAN1A1, TEX2, MSI2, RHCE, NTAQ1, PTPN7, BNIP3L, SPATS2, SFMBT2, TBC1D23, GNGT1, HELZ, RFX7,
TFAM, PCDHB16, UBAC2, PEX14, PARP4, DSCAM, RTCB, NUMA1, RRP1B, STIM1, SCARB1, ABL1, FARP2, KCNJ14, MARCHF3, WDHD1, CCDC12, KCNAB2, HERC2, METTL2A, SNX13, PTTG1IP, HOMER2, PARD3, ESCO1,
GALNT10, STXBP4, SERTAD2, CLIC4, LRIG2, COPA, HBG1, HECTD4, SNX3, HNRNPUL1, KDM4C, CLEC16A, B3GNT5, DCP2, ATL2, ZNF431, FAM13A, ABHD18, NUP88, SORCS1, TPST1, SORBS1, AFF4, TTC21B, EIF2AK3,
PDSS2, TRIM25, MTUS1, PDIA6, CUX1, RBM33, POLA1, CBFA2T2, PIAS1, MON2, FNBP1, RHOG, TFRC, TPMT, CRLS1, XPO7, TMEM156, KLHL5, IPO11, SDCCAG8, RCC1, RNF138, CHD8, HIPK3, PTPRA,
MRPS25, RNF111, KIF18B, DCAF6, MAD1L1, VWDE, FOXP1, SEC24A, XPNPEP3, EZH2, LMBR1, RNF13, SMG6, PDE8A, CENPI, MYLK3, ENSA, YEATS2, LAPTM5, DNAJC6, MAP2K5, RBM6, DLK1, MTHFR, CEP104,
SAPCD2, ARHGAP21, CAPZA1, CMIP, CAMKMT, MINDY2, FSCN1, SEPTIN6, SCAI, ARID1B, PHKB, GMPR, P4HA1, MEF2A, PFKFB4, XRRA1, NPEPPS, DLGAP4, KLHDC10, SLAIN2, XKR3, ATP2B4, MTCH2, RNF149

Down-regulated or lower (498):
AAK1, ABHD3, ACLY, ACO2, ACOD1, ACTN4, ADAM17, ADARB1, ADCY7, ADCY8, ADGRE2, AGAP1, AGFG1, AGL, AGO1, AHCTF1, AHDC1, AK2, AKAP8L, AKAP9, ANGPT1, ANK1, ANKRD27, ANP32B, AP2B1,
AP2M1, AQR, ARHGAP15, ARHGAP24, ARHGAP6, ARHGEF12, ARID1A, ARL8B, ARTN, ASPM, ATP2A3, ATP5F1C, ATP6V0A1, ATXN10, BCOR, BICD1, BLTP2, BRD7, CADPS2, CAND1, CANX, CAPN7, CAPNS1, CAVIN1, CBFA2T3,
CBR4, CBX5, CCDC14, CCDC57, CCNI, CCNY, CD63, CDC14A, CDC37, CDK12, CDK17, CDK6, CDYL, CELF2, CENPP, CERT1, CFAP161, CHCHD2, CHCHD6, CHD1, CHD9, CLCN3, CLSPN, CLTCL1, COG5,
COLGALT2, COMT, COPG2, CORO2A, COX5A, CPED1, CR1L, CS, CSE1L, CSTF3, CTSC, CTSL, CYFIP1, DAPK1, DARS1, DCAF7, DCHS2, DCTN2, DDOST, DDX10, DENND4C, DENND5A, DGCR8, DIAPH1, DNAH14,
DPEP3, DPP8, DSG2, DSTYK, ECPAS, ECSIT, EDARADD, EEA1, EEIG2, EFHC1, EIF2B3, EIF2S3, EIF4E, EIF4G3, EIF5B, EMP3, ENO1, EPHB6, EPRS1, ESD, ESRRA, ETF1, EVL, EXOC2, EXOC4,
EXT2, EYA3, FAF1, FAM171A1, FAM178B, FANCI, FANCM, FBXO28, FBXW11, FGF13, FLNA, FNDC3B, FRS2, FXR1, GAB2, GABRE, GAPDH, GART, GATAD2B, GCN1, GFM1, GFOD1, GMPS, GNA13, GNB2,
GNPAT, GOT2, GPC5, GPR158, GRSF1, HBE1, HBG2, HDAC8, HEATR1, HEMGN, HGS, HIBADH, HLA-E, HMBOX1, HMGCR, HMGN1, HNRNPF, HNRNPU, HSF1, HSP90AA1, HSP90AB1, HSP90B1, HSPB1, IGBP1, IGF2BP2,
IPO5, IPO7, IRF2, ITSN2, JMJD1C, KANSL1, KANSL3, KATNBL1, KCTD11, KDELR1, KDM4B, KDM5A, KHDRBS1, KIAA1328, KMT2A, KMT2C, KNL1, KPNA4, KRT8, LARP1, LARS1, LCOR, LDHA, LDHB, LDLR,
LIMA1, LIMS1, LIN9, LRP8, LRPPRC, LRRC8B, MACC1, MACF1, MAGT1, MAML2, MAP2K1, MAP7D3, MAPK1, MAPK6, MBNL1, MBNL2, MCM4, MCU, MCUR1, MDH2, MED12, METTL8, MICU1, MKI67, MKLN1,
MLLT10, MMS22L, MND1, MPHOSPH9, MROH1, MSH6, MTG2, MTHFD1L, MTIF2, MTPN, MYADM, MYO3B, MYSM1, NACA, NALF1, NAT10, NCALD, NCBP1, NCKAP1, NCOA2, NCR3LG1, NDC1, NDUFV1, NEBL, NEDD4,
NEMP1, NFATC2, NIBAN1, NIPSNAP1, NPAT, NPRL3, NRIP1, NSD1, NSD2, NSMAF, NT5DC1, NUCKS1, NUP107, NUP214, OAZ1, OGA, OSBPL3, P4HB, PA2G4, PABPC1, PAPSS1, PARK7, PBRM1, PCDH9, PCM1,
PCSK7, PDE7A, PDIA4, PDIA5, PDS5B, PDSS1, PDXDC1, PELI1, PFKFB3, PFN1, PICALM, PITPNA, PLBD2, PLCD1, PLCL1, PLEC, PLIN4, PLOD1, PNISR, PNO1, PNPT1, POM121C, POTEF, PPA2, PPARGC1B,
PPIL2, PPIP5K2, PPM1F, PPM1G, PPP1R12A, PPP2CB, PPP2R5E, PPP3CB, PPP3CC, PRKDC, PRPF8, PRRC2C, PSEN1, PSMA1, PSMB3, PSMD11, PSMD14, PSMD7, PTMA, PTPN1, PTRH2, PUM3, QKI, RAB21, RABGAP1,
RABGAP1L, RBBP4, RBL1, RBM12B, RBM15, RC3H1, RCOR1, RDX, RESF1, RIOK3, RO60, RPL10A, RPL13A, RPL15, RPL27A, RPL28, RPL30, RPL38, RPL39, RPL4, RPL7, RPL7A, RPL7L1, RPLP2, RPS10,
RPS12, RPS16, RPS18, RPS5, RPS6, RPS7, RRAS2, RUBCN, RYR1, SACK1A, SAFB, SCAF8, SCFD2, SDHC, SEC11A, SEC63, SENP5, SERBP1, SERGEF, SET, SETD5, SFPQ, SGMS1, SINHCAF, SIPA1L3,
SLC1A5, SLC20A1, SLC20A2, SLC25A1, SLC25A15, SLC25A21, SLC2A1, SLC3A2, SLC71A2, SLC9A8, SLTM, SMARCA4, SMARCC1, SNRNP40, SOCS4, SOD2, SON, SOS2, SPAST, SPATA17, SPPL3, SQSTM1, SRGN, SRRM2, SRSF4,
SS18, SSBP1, SSH2, STAG2, STAT5A, STIL, STIP1, STON2, STRBP, STRN3, STXBP5, SUGP1, SUMO2, SUPT3H, SUSD1, SUZ12, TAF15, TAF1B, TANGO2, TAOK3, TASOR2, TBC1D22A, TBC1D31, TBC1D4, TBC1D5,
TCF12, TCF3, TFDP2, TGFBR3, THADA, TIMP1, TM9SF4, TMCC1, TMEM108, TMEM161B, TMEM44, TNIK, TNKS, TNPO1, TNRC6C, TOMM20, TOP2A, TOP2B, TPI1, TPR, TRAPPC10, TRIM24, TRIM28, TSG101, TTF2,
TUBA1B, TUBA1C, TUBB, TWSG1, TXN2, TYW1B, UBA6, UBAC1, UBAP2, UBE2B, UBE2L3, UBE2N, UBE3D, UBE4A, UBL4A, UBR5, UCHL5, UCK2, UEVLD, UGGT1, UQCRH, USO1, USP33, USP9X, UTP20,
UVRAG, VCP, VEZT, VIM, VRK1, WDPCP, WDR26, XPO1, XPO6, XRCC5, YDJC, YIF1B, ZC3H7A, ZFYVE1, ZMYM4, ZMYM5, ZNF195, ZNF260, ZNF292, ZNF318, ZNF394, ZNF638, ZZEF1
